Gene list: CPC006 VCAP 24H-lde225 (nvp-lde225)-10.0
Species: Homo sapiens
Database: Enrichr library LINCS L1000 Chem Pert
Set type: genes differentially expressed after treatment with a drug or compound
Resource: https://clue.io/

Up-regulated or higher (15):
- PPP1R17 (protein phosphatase 1 regulatory subunit 17)
- TBC1D1 (TBC1 domain family member 1)
- BUB1 (BUB1 mitotic checkpoint serine/threonine kinase)
- SASH3 (SAM and SH3 domain containing 3)
- TPI1 (triosephosphate isomerase 1)
- C11orf58 (chromosome 11 open reading frame 58)
- GNA15 (G protein subunit alpha 15)
- CYP39A1 (cytochrome P450 family 39 subfamily A member 1)
- PLEKHH3 (pleckstrin homology, MyTH4 and FERM domain containing H3)
- GUF1 (GTP binding elongation factor GUF1)
- ZWINT (ZW10 interacting kinetochore protein)
- CAPRIN1 (cell cycle associated protein 1)
- COL16A1 (collagen type XVI alpha 1 chain)
- CIZ1 (CDKN1A interacting zinc finger protein 1)
- TDRD3 (tudor domain containing 3)

Down-regulated or lower (14):
AFF1, AGL, APOE, ATF7IP, ATP2A3, BAD, BCAN, CAPRIN2, EGFR, GRWD1, HLA-DQB1, ZNF821, ZNF83, ZNF862
